Organism: Homo sapiens
Source: Harmonizome dataset Carcinogenome Chemical Perturbation Carcinogenicity Signatures
Set type: small molecule perturbation
Association: gene-small molecule perturbation associations by differential expression of gene following small molecule perturbation
Measurement: gene expression by L1000 assay

Increased expression (2):
- SLC37A4 (solute carrier family 37 member 4)
- TRAPPC4 (trafficking protein particle complex subunit 4)

Decreased expression (4):
PUF60, HERPUD1, KRT14, GLOD4

Gene set: CRCGN015_MCF10A_48H:M02
nitromethane 33.27 um perturbation at 48 h in MCF10A (Carcinogenome)
